Gene list: BCKDK knockdown 96h PC3
Species: Homo sapiens
Database: Enrichr library L1000 Kinase and GPCR Perturbations
Set type: genes differentially expressed after knockdown, knockout, mutation or overexpression of the named gene
Resource: https://clue.io/

Up-regulated or higher (300):
AAGAB, ACAN, ACTG1, ADAM11, ADAM30, ADAMTS7, ADGRF1, ADGRL3, ADPRH, ADRB1, ADRB3, AK1, ARFIP1, ARHGEF1, ARL4D, ARNT, ASAP1-IT1, ATP1A3, BMP3, BRSK2, BTBD2, BTK, BTN2A1, C12orf43, C13ORF41,
C1orf116, C22orf31, C2orf42, CACNA1F, CACNA1I, CADM1, CALD1, CAMK1G, CAMK2A, CAMKK2, CARD14, CASKIN2, CBFA2T2, CCDC70, CCDC87, CCIN, CD300A, CD47, CD7, CDKN1A, CDKN2B, CDKN2D, CFB, CFI, CHN1,
CLDN11, CLEC11A, CLTCL1, CNPPD1, CNPY3, COPS6, CPLX2, CROCC, CRYGA, CRYGC, CSPG5, CST8, CSTF3, CUL3, CYP4F11, DCHS2, DDIT4, DDO, DEPDC1, DGKG, DIABLO, DLG1, DLX2, DNAJB2, DNM2,
DRC11, DRD2, DRD4, DYM, ECHDC3, EDA, EEA1, EIF1AY, EIF4B, ELP6, EPCIP, EPN2, ERICH1, EXTL1, EZR, FAM120A, FAM182B, FBXW11, FLII, G3BP2, GAB1, GABRB2, GABRB3, GABRQ, GDF9,
GFI1, GFRA2, GGPS1, GNA12, GPHN, GPR4, GRIN1, GRM3, GRM8, GRSF1, GTPBP1, GTPBP2, H2AC14, HAND2, HHLA2, HIPK1, HJURP, HMGCR, HMGCS1, HMOX1, HOXC13, HS6ST1, HSD17B6, HSD17B7, HTRA1,
ICAM3, IFRD1, IFT22, IRS4, JAKMIP2, KCNC1, KCNH1, KCNJ5, KCNQ4, KIF5C, KITLG, KLF17P1, KLK14, KPNB1, KRIT1, KRT4, KSR1, LARP1, LCN1, LHX2, LIMA1, LIMK2, LIN37, LIN7A, LINC01711,
LOC100507619, LOC729164, LRRC36, LRRC59, LRRFIP1, LYN, LYRM9, MACIR, MACROH2A2, MAEA, MAMLD1, MANBA, MAP2K4, MAP3K10, MBD1, MBTPS1, MGAT3, MINDY3, MLH3, MRPL2, MUC5B, MVP, MYBPC3, MYL12B, NAMPT,
NDST1, NF1, NFATC4, NLGN3, NMNAT2, NNAT, NOTCH2NLA, NPFFR1, OGA, PADI2, PAX7, PBRM1, PCDHGC3, PCMT1, PDGFA, PHEX, PHF24, PHF3, PIGV, PISD, PITX3, PJA1, PLA2G6, PLAU, PLCB2,
PLEKHA6, PLEKHA8P1, PNPO, POR, PPIL6, PPP1CA, PPP1R10, PPP1R2C, PRKAR1B, PRKCD, PRRC2A, PSMA3, PSMB9, PYY2, RAB31, RAB5C, RAP1GDS1, RASAL2, RCE1, RFC5, RGS6, RGS7, ROM1, RPL10A, RPL17,
RPLP2, RRS1, RSPH6A, SBF1, SCO2, SECISBP2, SH3BP2, SH3TC2, SHMT1, SHQ1, SIX1, SLC10A2, SLC12A5, SLC13A4, SLC16A7, SLC1A6, SLC35H1, SLC39A9, SLC5A2, SMARCA5, SMCP, SNAPC2, SNCB, SNF8, SNX24,
SOCS2, SOX4, SPDEF, SPEF1, SPG11, SQSTM1, SSX5, ST3GAL1, ST3GAL5, STAM2, STC1, STK17A, STK38, STRA6, SUN2, SURF1, SUSD6, TAB2, TACR1, TCF7, TCP1, TLE5, TMEM238L, TNP1, TOM1L2,
TP53TG5, TRAPPC10, TRAPPC2L, TRIB2, TRIP12, TSPAN31, TTK, TTPAL, TUBB4A, TUSC2, U2AF2, UTY, VAMP5, VEGFA, VPS53, YBX2, YBX3, YTHDC1, ZIM2, ZNF334, ZNF335, ZNF550, ZNF669, ZNF76, ZNF787

Down-regulated or lower (300):
A1CF, ABI3BP, ACAP2, ACRV1, ADAM18, ADCY10, ADGRB3, ADGRV1, ADRA1B, AGBL3, AGPS, AHSG, AKIRIN2-AS1, ALDH8A1, AMBRA1, AMELY, ANAPC13, ANKRD11, ANKRD26, ANP32CP, AP3M2, ARMC8, ARSD, ASB4, ASCL2,
ATP8A2, B3GALT1, B3GALT5, BAIAP2L2, BLOC1S1, C1QL1, CABP2, CALM2, CALML4, CCDC144A, CCDC22, CCL24, CD38, CDC14A, CDH18, CDH9, CELA3A, CFAP68, CHAF1A, CHRNB4, CLEC4E, CNTLN, COL1A1, COPS7B, COQ7,
CRADD, CREBBP, CRELD2, CRHR2, CROCCP3, CTAGE1, CXXC4, CYTIP, DCAF11, DCTN5, DIAPH2-AS1, DNMT3L, DSC1, E2F1, E2F4, EDN1, EDN3, EIF3H, EIF5B, ELK4, ENG, ENOPH1, EPHA5, EPS8L3, ESR2,
EXOC7, FABP2, FANCA, FASTKD2, FBXL6, FGF23, FLT3LG, FOXE3, FXN, GALC, GCAT, GDF11, GFRA1, GJA3, GOLGA6A, GP2, GPKOW, GPR107, GPR68, GRK2, GRTP1, GTPBP10, GUCA1A, GUCA1B, GYG1,
H2BC13, HMGB1, HNF1A, HPSE2, HTR2B, IFNA10, IFNA14, IFNA4, IFNA5, IGHG1, IL22, IL27RA, INHBC, INVS, IPO9, IQCC, IRX4, ISG20L2, ITM2B, ITSN1, KCNK13, KCNK7, KCNN3, KCTD9, KDM4B,
KLF3-AS1, KLHL18, KRT35, KRTAP4-7, KRTAP9-9, LAD1, LCAT, LINC00115, LINC00472, LINC00837, LINS1, LOC100127886, LOC100131510, LOC1720, LOC389906, LRRN2, LUZP1, MACF1, MAF, MAGEB1, MAGEC2, MAP1S, MAP3K14, MAPKAPK5-AS1, MCF2L2,
MCM3AP, MED16, MED9, METTL17, MGC4859, MIR600HG, MLNR, MMP27, MORC1, MRPS12, MRPS14, MSH4, MTMR4, MTMR7, MTNR1A, MYBL1, MYO1A, NCKIPSD, NCLN, NEDD8, NFE2L3, NFYC, NKIRAS2, NMBR, NOX3,
NPY2R, NRBP1, NSUN7, NXF2, OCLM, OR1A2, OR2F2, OR5I1, OR7A10, OR7E19P, P2RX4, P2RY10, PAPOLB, PCDH11X, PDIA2, PDPR, PF4V1, PIGC, PKMYT1, PLG, PLGRKT, PLOD3, POLR2L, POSTN, PPEF2,
PPM1G, PPP2R5A, PPP4R3B, PRKCA, PRO2012, PROS1, PTTG2, PUF60, PVT1, RANBP1, RAVER2, RBBP5, RFC4, RNASE4, RND2, RNF114, RPA2, RPL12, RPL23A, RPL39, RPL41, RPLP0, RPS18, RPS23, RPS24,
RPS2P45, RPS6, RPS6KA6, RRH, S100A5, SEMA6D, SENP6, SERPINB9, SF3A3, SHCBP1L, SLC15A1, SLC17A1, SLC25A1, SLC25A30, SLC25A31, SLC2A11, SLC2A2, SLC5A5, SLC6A2, SMARCD2, SMC2, SMR3B, SP100, SPO11, SRSF11,
SRSF2, STIL, STK16, SUV39H1, SYCE1L, TAF6L, TAS2R7, TAS2R8, TEDC2, THPO, TIAM2, TIMM8A, TIPIN, TLR6, TM4SF5, TNFRSF14, TNK2, TRMT61A, TRMU, TROAP, TRPC5, TRPC6, TSBP1, TXNRD2, UBE3C,
UBR5, UBR7, UNKL, UPF3A, USP49, WDCP, WRAP73, XYLB, YJU2, YY2, ZC3H13, ZDHHC11, ZFP2, ZFYVE21, ZNF214, ZNF263, ZNF287, ZNF343, ZNF668, ZNF674, ZNF696, ZNF749, ZNF768, ZNF780B, ZNF835
